Organism: Homo sapiens
Source: Harmonizome dataset NIBR DRUG-seq U2OS MoA Box Gene Expression Profiles (part 1 of 2)
Set type: drug perturbation
Association: gene-drug perturbation associations by differential expression of gene following drug perturbation
Measurement: gene expression by RNA-seq

Increased expression (1308):
CD300A, SEMA4A, TKTL1, IGFBP1, ENAM, AKR1B15, HRH3, PRR20G, SQSTM1, FAM110A, SLC3A2, EGR4, UBC, C6orf58, BEST4, CD300LB, ITGAM, RNF39, IRGM, CIART, NEURL3, NFKBIA, PLD6, TERT, PXDNL,
RERGL, FOSB, SNAPC1, NR1D1, ERVW-1, DLGAP2, GBP5, ACTN2, POTEJ, CAMKV, DNAH17, BATF, MUC2, UPP1, TRIP6, RNF223, PTPMT1, VCX2, ATP6V0B, MYH6, TRPV3, DNAH3, CXCL8, SLC16A6, VGF,
BUD31, DDIT3, ADGRA1, SCN4A, SCRT1, IL23A, MAFF, OTOP2, PPP1R15A, PIM3, CSF3, TCEAL7, GBP2, TNFAIP3, APOBEC3B, HLA-A, SYP, PHLDA2, ALLC, NFKBIB, SLC22A1, ATF4, RNF114, STMN4, SLC12A7,
RBM39, PCID2, STX3, GCNA, RELB, IL32, DNAI1, SYT4, NXF1, NFKBIE, TRA2B, DCDC2C, EIF5, ARF4, PPIF, COL11A2, TRAF1, MAFG, HLA-E, TNF, HLA-B, AIMP2, TMEM205, RAMP3, EPHA2,
SMPD3, SNX8, NFKB2, CLCNKA, OSER1, RBM8A, MTMR14, MED13, TMBIM6, BUB1B-PAK6, BTBD17, ERO1B, CYLD, PLA2G4C, CXCL3, RBM4, GPN2, ZFAND2A, NPPB, RNF181, DNAH10, CYP1A1, RSPH1, DMD, HPS1,
SRRT, PNPLA2, PASD1, CREB5, SH2D4B, BAG1, ALOXE3, EGR2, LSMEM1, EIF1, TNFRSF10B, SLC25A22, TAF1D, TEX10, SCG2, ACIN1, TSPAN2, NID1, HBP1, PER1, NLGN3, ATG3, GADD45A, COLEC11, SLC25A25,
USP22, LTA, CHGA, NLRP4, N4BP3, FAM53C, RSRC2, DAGLB, SARM1, CLCN6, SCAMP3, STXBP5L, AEN, SLC6A3, DHRS2, MMP19, GET4, SF3A1, WBP2, APLF, AFF4, CCDC174, HSD17B4, FLCN, IFRD1,
EGR1, BEX2, PSMD7, KLF15, ZFP36, PRR14, USP36, BHLHE41, WASHC2A, SLC38A1, INSC, CEP95, METTL22, NANS, JMJD6, LGALS3, BCR, KIAA1191, NFKB1, IL1A, ATP6V1D, CD163L1, ICAM1, ANKHD1-EIF4EBP3, CRB3,
YY1AP1, PLK5, CSNK1D, GOLGA7B, OPTN, DPF2, TAF4B, PRDM16, ABCB1, UNCX, TPSB2, FRG2, PNO1, SYT5, AP5Z1, LGALS8, PPARGC1A, TEF, PTGS2, CREBRF, ARL14, ZNF622, RAET1L, EGFL7, SETX,
CCNL1, DHX9, RBM5, ARVCF, NANOS3, RNASE7, RNMT, VIPR1, TNIP1, IL6ST, LY6K, COXFA4L3, SAP30BP, ZNF655, WHAMM, TTC9B, EFNA3, ZFAND3, ZPR1, FOS, NAPSA, HOXA5, FAM117A, AFTPH, CHMP2B,
ZNF442, SETD5, FIP1L1, KDM7A, LIN37, KRT7, ENO3, RNASEK, MAPK10, IL11, ARC, CFAP20, MYSM1, MAX, TGM4, PUF60, EMC9, ASXL1, CPA2, SYF2, YPEL4, RPRD2, HID1, KIF5B, NR1H4,
TUFT1, GPRC5C, GRIK5, CNOT1, GPR176, ZNF57, RYR2, MAD2L1BP, NOP58, ODR4, SYNE1, GPBP1L1, GPR3, OVGP1, TMEM198, CLDN6, GABARAPL1, ATF3, TCF21, CCNB3, CSRNP1, AKR1D1, ILKAP, MIGA2, FSTL4,
ACKR4, PHF24, PSME2, JUN, PPY, SPTBN1, VAV1, HHATL, UTP3, GLS2, ZNF296, RHBDD3, VSTM1, ESRRB, PARD3, TNPO2, SBNO2, FOSL1, RASA4B, SLC9A8, CGGBP1, MAFK, NDRG1, ARRDC4, CFHR1,
RMC1, AJUBA, YAF2, RRAGC, ZNF844, HSPA14, GDAP1L1, TBC1D10A, CGRRF1, RIMS2, OAZ2, LETM2, UBAP1, SCAF1, SLC9A9, GDPD5, PLGLB2, NPIPB5, RGL2, YIPF3, ZFYVE27, PPP1R1C, ABL2, OSBPL2, CCDC181,
IQGAP2, PATL1, EWSR1, OTUD5, NGFR, SRSF1, RIOK3, IRF1, SARNP, SCAF4, IER2, ZNF433, ZYX, DGUOK, VASP, TP53BP1, GULP1, NTMT1, RHBDF1, CD83, NTNG2, ELF3, PI4KA, SDCBP2, NOL4,
CHKA, PNRC1, AASS, FBXO38, TXNIP, CWC25, CD55, SUDS3, UBXN1, SH2D3A, SYNGAP1, REV3L, RBM42, RRP12, DNAJC2, HOOK2, AUP1, NFXL1, KLF10, CDKL3, STK40, EPC1, SDCBP, POMZP3, IL4R,
BIK, COPS3, SETDB1, PER2, CBLL1, KAT5, ST7L, CPEB4, CES2, TXNL4B, NFATC1, KATNA1, ERN1, PARP11, ZNF582, SLC5A6, DNAJC25, TRPV2, IPPK, TMEM190, TFE3, SNAPC4, PPFIBP2, ZNF689, STRN4,
GTF2H1, CLK4, FAM91A1, POLR3C, AOC2, SRSF7, IGF2R, SDC4, SAT2, KDM5A, CPNE9, HNRNPH3, DYNC1LI1, NSMCE2, BDP1, PINLYP, LSR, MAP3K14, PANX1, RRAGB, B3GALNT2, LPXN, ZNF829, PDP2, NATD1,
NOTCH1, NCKAP5L, ZFYVE1, PPRC1, PIK3IP1, EP300, ZNF165, AREG, CEP76, ARL14EPL, RCOR1, NAT8, DIO2, INO80, TOR1AIP2, PSMD14, PRPF38B, RNF10, HSPBAP1, ZNF555, HELQ, TTC27, HNRNPC, KLF11, NOAZFP,
KLRC3, ARFGAP1, C16orf46, TAF1A, RNF167, ADNP2, GALE, CALN1, CLVS1, GOLGA4, KDM3A, NUP35, KRT80, TNFRSF12A, KDM4C, STX11, GNS, CPLX1, ZMYM6, COL17A1, ATG12, HPS4, TRIP4, RAPGEF3, BAIAP2,
NOTCH2, YTHDF1, SNAP29, RAB13, SLC30A7, SAAL1, DAPK3, NR1D2, SERTAD1, GPATCH8, LANCL2, HIF1A, CLTB, SACK1G, TNFRSF9, YIPF6, FNTA, MTG2, NAALAD2, MTF2, PITPNB, EYA3, SLCO1B1, RPS6KB2, THADA,
CREB3L4, RBX1, ZNF140, KIF13B, TMEM225B, HDIP1, ARID4B, SHBG, GMEB2, PRDM11, TINCR, ZNF436, TMPRSS9, PALD1, SP2, SLC20A1, CYTH4, OSBP2, TOMM34, MED15, MORC3, LINS1, CSF1, RBP5, EFHC1,
ARID5A, MIB1, GOLGA8B, SPNS2, CDADC1, C5orf34, GOLT1A, PSMC4, TRIML2, SLC26A11, CCNH, NBPF10, AVPI1, CRY2, PI4K2A, MMADHC, KLK10, HCCS, BRSK1, NBR1, ARG2, ST8SIA5, SH3GL2, RRP8, FAM193B,
COPA, INTS6, PHACTR4, TOGARAM1, CPEB1, ZNF207, DRD2, ADAMTS17, SRRM2, PAGE2, DENND3, FRG1, SPAG9, PDCD6IP, ZKSCAN5, CRKL, CFAP69, CCNYL1, MIER2, ADPRHL1, LGALS9, NDUFAF1, DDX10, PPP2R3C, RSRP1,
ATP1B2, TENT5B, CEBPZ, BTG3, KLHL24, GORASP1, BCL11B, ZNF621, ARID3B, SMG7, YIF1A, WDR45B, RAB3GAP2, FGFR1, SLAMF7, POFUT2, PTGS1, IL6, SON, TAF13, PTBP2, BTAF1, CCNB1IP1, BBC3, SBDS,
NFAT5, CHGB, MYH2, CRNKL1, RUNDC3A, PDLIM5, TOE1, MTHFR, TRIM33, MKRN3, KBTBD2, CA2, ZNF316, SLU7, SLC9D1, EIF3J, ZBTB17, FAT3, COX17, NOXO1, TBL2, FXYD2, PILRA, VCL, SLC6A13,
HMBOX1, ATP6V1H, CRAMP1, MBD6, EPCAM, CASC3, RANBP10, SMAP1, CELSR3, LAMP1, ZEB1, SIK3, MAU2, YTHDF2, PARP8, PLEKHM1, NEFH, ARHGEF12, PIH1D1, DCP1A, PRKCG, CEP350, NOC3L, ATP8B3, AMBRA1,
TRPM2, SRSF3, ETNK1, AKAP8L, KLRC2, B3GNT5, PPP1R10, MSX2, RICTOR, PTHLH, SLC9A1, PHF5A, WASHC2C, KDM5C, DSCAM, SLC25A33, ZNF697, PER3, ABCA13, VXN, ZNF280A, CTTNBP2NL, FAM151B, INO80D, ZFHX2,
XAGE5, NASP, HPCAL4, NMT1, CYSTM1, HCN1, GRHL1, SUPV3L1, ADM, ZNF473, ELL, BPTF, ZNF274, CA8, PDPR, POM121, MED13L, TNXB, EIF3M, NDFIP2, CCNT2, KIRREL1, CFAP53, MYEF2, SLC44A3,
SLC30A1, ZNF200, NSUN3, EID2, DRC10, SERINC3, TBCE, PLXDC1, UNC5D, LNX2, MROH8, KIF19, MXD1, SMCR8, SLFN12, TIFA, LRRC46, PAG1, ZSWIM4, AGO1, REPIN1, RYBP, ZNF317, FERMT2, EIF4A2,
AP3B2, BCL10, BMP2, RCC1L, AIMP1, RAVER1, ENTR1, LAMTOR3, ABAT, KDM6B, MAP2K3, RARA, MARK3, NR1H2, PHKG2, PSMD11, FRG2C, ESF1, ARHGAP23, SLC38A7, CYB5R1, DUSP2, GRSF1, GTPBP1, MAP7D1,
MYL12A, BRAF, EYA1, UTP6, PCSK7, SUPT7L, GAS2L3, CNNM2, MRPL47, COL5A3, THRAP3, TRAF3, ATP6V1B2, RNASE1, CYP4F2, OFD1, HELZ, RP9, GPANK1, NR4A3, B3GNT2, TGIF2, SIX4, WDR19, NOSIP,
MAFA, PAEP, RNF185, RNF5, CHRNB1, HMG20A, NXT1, IKBKE, WDR73, SCAF11, MAL2, TFG, GPR37L1, NECAP2, SRSF10, POLG2, TMEM151B, UBE2D1, ZC3H11A, PPM1D, GRINA, ETV7, MYO18A, CREBBP, TM7SF2,
ASAP2, C1S, UAP1L1, CUX1, OPN3, LRCH2, HDAC5, MCL1, GABPB2, DNASE1, ZNF222, PLA2G6, EPG5, MYL12B, AZIN1, SIRT4, LYST, NISCH, RLF, EFNA1, ZSCAN21, MXI1, CNN1, TSPYL2, ATXN7L2,
OSGIN1, VPS11, UBXN4, C1orf50, RO60, LGMN, ISG20, HAUS2, TCN2, THUMPD2, POGZ, BIRC3, CYTH2, CNOT12, MRNIP, WDR35, ZDHHC4, AMMECR1L, RCHY1, LACC1, PHF21B, MUC5AC, IFRD2, GTF2B, FOXO3,
ANKRD12, PHTF1, UBAP2, SLC39A9, KHDRBS3, ZC3H12A, VRK2, WDR47, HPX, KRT10, SYN1, ETV5, GATAD2B, BET1, WASF2, RDH12, XPA, ZFP30, EMC3, RBM48, CCDC81, TMEM86A, DGCR2, OSBP, TM2D1,
BLOC1S3, NECTIN4, CRTAC1, QTRT2, PATJ, RGPD5, CRY1, GGA3, MOB1B, PSCA, DCAF10, FOXJ2, ZNF554, BTG1, ALPK3, CCL4, AKIRIN1, RNF40, FAM76B, TBC1D15, CCDC97, DENND4A, PEX19, RANBP2, RNF19B,
ABCF1, NPIPB7, LZTFL1, GPN1, CDKN2D, RC3H2, NUFIP2, MCCC1, UBR1, SASS6, NOL7, MCM3AP, SIRT1, ZNF267, SCML1, UPK3BL1, ZCCHC7, DOT1L, ELOVL4, SMURF1, IFT52, TENT2, PSEN1, ANKRD17, MYLIP,
FOXA3, SLMAP, RERG, VAMP2, RHOB, ALS2, WAC, RFK, IFT57, EAF1, LNX1, LRRC37B, SLC25A21, EML2, E2F6, ZNF699, RARG, ZNF609, LCAT, ZNF226, DAD1, ARID4A, DCAF8, DUSP12, GORAB,
ZNF841, ZDHHC1, ARHGAP45, NR4A1, PPP4R4, HSF2, PRPF3, YIPF4, DELE1, AP1G1, CHIC2, HELZ2, NELFA, ASXL2, ZNF669, BMP5, DNAL1, NSUN6, FAM133B, LGALSL, CNKSR1, VPS26A, NDC80, CDO1, ZBTB43,
ZNF654, C10orf88, NAA60, CHRNB2, TOX4, CDKL5, SLC17A7, TFPI, FBRS, ATP6V0A2, OGA, CEP135, IKZF5, AMOTL2, ATXN2, REL, FBXW9, ATP6V0E1, ARL13B, SREK1, MECP2, ADGRE5, BCLAF1, ELOF1, CTNNBL1,
UTP4, PTBP1, WASHC4, STX5, CD164, JMJD1C, SHD, ZNF212, PAGE2B, SLC38A6, ATAD2B, ZBTB40, MYT1, ITSN1, GLIPR1, LTAP1, SH2B3, TIMM23B, MBTD1, PRDM4, UVRAG, SPATA2, PLEKHO2, MLF1, PCCA,
TBC1D22B, ALKBH1, NUB1, PISD, CLN6, POLR2M, ZDHHC3, EIF5A2, RRN3, ABTB2, PEAK1, CYP4F3, CLCN7, ATAD2, PLD2, PQBP1, KMT5B, SLC39A1, PRKAA1, PDPK1, MED26, ZNF764, RELL2, PBX4, RIMKLB,
ZFP36L2, PARP6, ATRIP, PUM1, ANKLE2, CD22, ZC3H14, CPNE1, DLG5, GLB1L3, MIER1, CCND2, MRPS18A, ABCD4, COL22A1, UBE2Z, GDF15, EMC7, FTL, FN1, PLEC, ZFYVE26, SPHK1, MTRR, OGFOD1,
CD274, POMP, ZKSCAN1, RFX3, BOD1, NOL6, SLCO5A1, ZNF335, POPDC2, NAIF1, RNF141, PDE2A, OOEP, MCOLN1, ZNF283, ZC3H15, ARHGAP9, LMAN2L, LBX2, TYW5, NUMB, IRAK2, IMPA1, PRKAB1, EXOC1,
TUBGCP4, RETREG3, NKTR, TFPT, SH2D3C, NHLRC2, ZFR, C6orf62, SIRT6, CCDC88A, RABGAP1, AZIN2, NT5C2, EIF2B4, PYCR2, RSPRY1, LPP, UBE3A, LRCH3, COL12A1, PLIN5, GPATCH2L, PGF, LIF, CCNL2,
XCL1, IMP4, TRMT11, AKAP9, ANKRD42, CELF1, FLNB, CIRBP, KLHL28, PIAS3, SEC16A, MAPKBP1, CDK9, MRPL21, TTBK2, HNRNPL, ATF6, BECN1, G2E3, GALR2, REPS2, STRN3, RNF103, KAT7, FUBP1,
USP15, TCERG1, ASB7, SPTY2D1, MEF2A, FAM222A, SRRM1, RYK, DDX27, NKAPD1, UBR5, USP11, ATP13A3, ALG5, MAP1LC3B, CCDC13, TTC21A, C1orf52, ZNF155, RHBDD2, TUT7, DHX8, LRPPRC, ZBED8L, MT1G,
CYFIP1, ZNF16, CNST, TMEM200B, KCNK5, RAB9A, BBS7, TENT5C, SYS1, TTLL3, BCL2L13, RPAP2, EZHIP, PRRC2C, IGHMBP2, HIVEP2, PLEKHH1, ERP44, CEP164, GMPR, C2CD3, GAL3ST1, ZNF579, TUG1, PHF23,
TGFA, PPP1R12C, CCL20, SCYL2, NRIP3, USP27X, PRKAB2, FBXO33, ZKSCAN2, TMEM79, COL26A1, MRPS31, TRIM15, TMEM131L, ATP10D, NKD2, FGFR3, DHX36, PBDC1, SLC16A9, POLR3A, KRCC1, TMEM234, SLC41A1, TICAM1,
ASH1L, NIPAL1, PTPRH, SCAF8, DYRK1B, CASP9, CCNDBP1, DDX42, SEC14L2, SLC13A3, DMAP1, DUT-AS1, PIP5K1A, CPEB2, FAM153A, FAM241A, TSC22D3, ZC3H18, SCPEP1, ANKRD1, GGT7, EXOSC9, VSIG2, PAIP2, FAF2,
EIF2B2, CDC37, SYNJ1, FNDC3B, HPS5, GRN, PCGF1, MSL2, GCAT, LATS2, GLCCI1, MPP2, BZW2, CSAG3, TSNARE1, RTL5, BRIX1, NKIRAS1, TMEM80, ULBP2, ZBTB35, NUFIP1, ZNF343, USP49, STRIP1,
TARDBP, RND1, NSRP1, PDRG1, PTCD3, CDR2L, RNASEH2A, SMOX

Decreased expression (2289):
TUBB, TUBA1B, NME1-NME2, RPL27A, DTYMK, PDLIM1, EIF4EBP1, RPS4X, PMEPA1, RPL34, RPL23, CRYAB, PCLAF, SCD, MRPL57, RPS15, SIVA1, RPLP0, AMIGO2, PCBD1, RPS28, RBP1, TBCB, RPS3, NTHL1,
CISD3, ATP5MC3, METTL26, RPL31, ATP5MC1, TMSB4X, NDUFAF8, RPS16, HSPA1A, TXNL4A, PSMB5, NDN, DDIT4, UBAC1, TNNT1, SDC1, HSPB1, CLPTM1L, S100A11, LSM10, TMEM219, TRAP1, RPS8, RPL35, RRM2,
ZNF90, RNPEP, KRT81, RPS18, TUBG1, RPL36, COX5B, TRAPPC1, MRPL14, SDF2L1, CKLF, ECI2, RPL36A-HNRNPH2, MRPL17, RPL32, CDCA3, CTDSPL, PSMG4, RPL19, TCF19, MIMS2, POMGNT2, MTHFD2, TYMS, TRAF7,
RPL11, ID1, RPL27, SNRNP25, VOPP1, GRHPR, SNRPN, LAYN, USP5, MTHFD1, TMEM97, CLMB, RPL7A, RPL14, ANXA2, AK5, RPL30, VKORC1, RPL8, FADS2, GSDMD, HSPA8, TUBA1C, SERPINH1, CCDC80,
SLC25A37, KRT75, NSD2, RPL7, TMEM160, TOMM5, MRPS11, LPCAT4, SEPHS1, RPS20, CAPN2, NEK6, HSP90AB1, POP5, RPS21, LRRC20, RPL22L1, NEDD8, NDUFAF3, LAGE3, UQCC3, CXCL14, SAC3D1, MRPL12, RPL13A,
EBPL, RPS24, TACC3, RPL28, SCARA3, PGK1, TUBB4B, UQCC2, FXYD6-FXYD2, CENPX, RPL12, URGCP-MRPS24, RPL17-C18orf32, KCNJ3, ARL4C, PRDX1, CENPM, PAFAH1B3, HINT1, NDUFB2, RPS27, CNFN, UBL4A, PGP, MRPL13,
VIM, CUEDC2, BOLA2B, RPL38, DMAC1, TWF2, CKAP4, RPS14, VDAC3, CTSL, IMPDH2, RPS25, TPGS2, PDIA6, TUBA3C, RPL5, NNMT, RPS10, RPS15A, NDUFB7, NAP1L1, MICOS13, PTRHD1, CCT3, RNF187,
MCM6, RPS26, PHGDH, HSPE1, DPYSL3, CPA4, MXD3, FAM114A1, LOC112694756, RPL18A, HIGD2A, COX7A2, LSM2, CCT7, NDUFB10, REXO2, PSMB6, FSTL1, GPX8, ASAH1, RPS5, ARL2, RPS7, SCCPDH, DNPH1,
NDUFS6, RABIF, C1orf198, SMIM12, MRPS26, PIKFYVE, ATOX1, C1orf53, IRS1, VPS28, BEX3, ATP5PF, NDUFA3, NDUFA7, KRT17, PIMREG, ANAPC16, FOXP1, TXNRD2, TUBB6, MRPL55, DAG1, TMEM223, EEF1A1, ZNF32,
HDDC2, NREP, RNASEH2C, SDC2, CBX7, PLCXD1, SAMM50, MID1IP1, TSPAN5, LAMTOR2, F2R, MCM3, PXMP2, SUN3, MRPL48, POLRMT, P4HA2, HAPLN1, GSTM4, THY1, ISG15, RPL23A, MELK, NENF, TCEA2,
ARPC1A, WFS1, TIMM10, TPM1, SUMO2, NBEAL1, MRPL41, MRPL34, NT5DC2, TGM2, COX6B1, RUVBL1, TSTD1, PACSIN3, LGALS3BP, COTL1, CENPV, ANXA6, AP2S1, MTG1, DSTN, RPL39, TEDC2, SCRN2, DCTPP1,
HAX1, PTGES2, CALM3, HSPD1, RPL37A, HDGFL2, UQCR10, RPS19, PGRMC2, TIMCC, PINK1, THAP4, GINS2, RPLP1, SLC25A6, POP7, RPL41, RPS23, ID3, PARD6G, CBR1, ECH1, HNRNPAB, HADH, HACD3,
DCBLD2, MRPS34, DPM3, RPS11, CBX2, PAQR4, CAMK2G, GLRX, RPLP2, TMEM37, TSPO, NDUFS2, PDXK, JPT1, NME3, APRT, TAC4, MYEOV, HDHD5, CCND1, KEAP1, BCL7C, RACK1, OAZ1, ANP32B,
OLFML3, GPX1, LARP6, CYB5A, CCNQ, KCTD14, DHCR24, ARPC1B, RASSF7, DHCR7, AHNAK2, NUDT2, FEN1, BMP4, TPI1, SSC4D, HNRNPA1, CHCHD1, E4F1, S100A10, SNRPA, RPL18, SSRP1, KIF20A, MAGEF1,
CDCA5, COMMD4, LSM7, IFT22, KDELR3, RPS29, TOMM7, UQCRQ, PHPT1, ELOB, C8orf82, MUSK, ENO1, ARPIN-AP3S2, CPNE2, RAN, CHCHD6, RBFA, RPS27L, NCBP2AS2, ERG28, TUBA1A, PAPSS1, APLP1, AIG1,
P3H3, GNA12, GSTO2, CMBL, LOXL1, SNRPB, RFC4, PXMP4, TAF11, NMU, GPT2, TRIB3, COX8A, RTL8C, SELENOH, MPRIP, NDUFA2, HNRNPF, POLR3K, POLR2I, BLVRA, COX6C, CARHSP1, MOV10, MGST3,
LMNB1, RPS6, RUSC1, RPS19BP1, ACKR3, CRTAP, NDUFA8, METRN, NME4, STMN1, DDTL, RPUSD3, CCDC3, IL18, CDCA4, POLR3H, MDH2, ITGAE, TXN2, MAP3K4, STEAP3, LPCAT1, ICMT, OBSL1, NDRG3,
FAM20C, RBCK1, RPL9, TMED4, DCBLD1, UCP2, SOD1, PCIF1, UBE2D4, NPRL3, MRPS23, LSM4, BRI3BP, CCDC167, PFN2, PTMA, MGAT4B, NDUFS5, ZCCHC24, MPG, CSTF3, ZNF580, DDX19A, PTPN18, NCKIPSD,
IPO4, PRMT2, IFITM2, NUP62, HRNR, MZT2B, POLR1A, PFKM, HINT2, KLK6, GSTO1, DNAJC9, SRMS, COA3, ARPC5, NPLOC4, PNKD, TPT1, PKM, GAS6, C22orf39, ARL3, NDUFV1, VAMP3, MICOS10,
KDM1A, ROMO1, TFDP1, PBK, DBI, PTK7, ROGDI, IMPA2, MRPL33, UQCR11, GAS2L1, FBXO9, SOX12, IMPDH1, KIAA0930, TMEM109, TMEM54, TMSB15B, FXYD5, KRTAP2-3, DSN1, GPC1, ANXA10, CLNS1A, RPS17

Gene list: AD-16-HL96_1uM
Dose=1uM, Nannocystin A, Elongation factor 1 alpha 1 inhibitor targeting EEF1A1 (Novartis, 132087316)
Link: https://pubchem.ncbi.nlm.nih.gov/compound/132087316
